Set: Rat hippocampus dentate gyrus 18 months vs 28 months GSE21681 aging:358
Species: Rattus norvegicus
Database: Enrichr library Aging Perturbations from GEO
Study: GSE21681
Set type: genes differentially expressed between older and younger samples
Resource: http://www.ncbi.nlm.nih.gov/geo/

Up-regulated or higher (327):
Nsmf, Cd74, Lamp2, Chmp1a, Hras, Pygb, Eef1a2, Bcas1, Ndufs5, Gripap1, Rpl29, Ndufv1, Mlf2, Gnb1, Mrpl54, Tma7, Ociad1, Ndufb4, Rps20, Rplp0, Dgkz, Got1, Slc17a7, Erp29, Mlc1,
Ctsb, LOC100363838, Fis1, Mapk8ip1, Bap1, Ndufa12, Ftl1, Cyfip2, Map1lc3a, Tmem176b, Atp5mf, Ppfia3, Prmt1, Dbn1, Slc6a17, Napa, Ddit4, Uba1, Rnasek, Resp18, Rab11b, Ubl5, Rpl36a, Psap, Ppp1r1b,
Mmd2, Uqcr10, Thy1, Mif, Basp1, Ptk2b, Ndufb5, Rps29, Ntsr2, Coro2b, Tmem132a, Aplp1, Stip1, Aco2, Map1a, Pcp4, Sod1, Cfl1, Rps18, Gstm7, Gstp1, Selenow, Prxl2a, Camk2b, Tagln3,
Sirt2, Tomm7, Micos13, Eif1, Gapdh, Ube2m, Psmb7, Wdr1, Rpl34, Rpl27, Hspe1, Fkbp8, Retreg2, Cox5b, Cst3, Rps15a, Cpne6, Qdpr, Rpl26, Ptms, C1qa, mt-Co2, Ppp2r1a, Fau, Plcl1,
Hcfc1r1, Ctsd, Selenom, HBA1, Phpt1, Agap2, Snapc2, Ap2m1, Ctss, Dbndd2, Fxyd7, Limd2, Nsg2, Syn1, Camkk1, Tspyl2, Chga, L1cam, Phyhip, Dync1h1, Rps27, Kifc2, Fcer1g, Syt5, Csnk2b,
Plppr2, Rpl19, Mobp, Rps12, Septin4, Atp6v1f, Rnd2, Tacc1, Anxa6, Ypel3, Atp1b2, Scn1b, Vdac2, Ckmt1, Mien1, Uqcr11, Cnih2, Dtx3, Rpl37, Fuca1, Cryab, Ptov1, Rpl35, RT1-Da, B2m,
Abhd17a, Capns1, Ptprn, Sh3bgrl3, Myl12b, Mid1ip1, Icam5, Rps28, Npc2, Ndufb9, Apbb1, Tecr, Cdc37, Mt3, Atp6v0c, Gpi, Ttc7b, S100b, Ddt, Hnrnpl, Rnaset2, Atp5f1e, Tomm40, Syngr3, Igsf11,
Tsc2, Ddn, Tf, Cmtm5, Atp13a2, Fth1, Fam131b, Gsta1, Prkar1b, Ckb, Grcc10, Tmsb4x, Plp1, Ctxn1, Cnp, Bsg, Tuba4a, Git1, Atp1a3, Ddx39b, Sncb, Gnb2, Taf10, Stmn4, Sec61b,
Cuta, Igsf8, Prkcg, Prdx2, Ly6h, Nucb1, Ncdn, Dmwd, Rps14, Vapb, Ndufs7, Ppp1r9b, Mink1, Eef2, Clptm1, mt-Co1, Dnm1, Apoe, Emc7, Rab3a, Pdap1, mt-Nd1, Sdc4, Syp, Efnb3,
Slc12a2, Gprin1, Plekhb1, Apod, Atrnl1, Uba52, Septin5, Ak5, Hpca, Spock2, Rpl37a-ps12, Rpl31, Pdia3, Cox7b, Arl6ip5, Stx1b, Rpl18a, Agt, Arhgef25, Atp5f1d, Bcap31, Stub1, Naxe, Fez1, Tceal6,
Cisd1, Uqcrc1, Ywhae, Tmem35a, Rogdi, Brsk1, Clstn1, Rps17, Cops9, Aldoc, Itih3, Eid1, Anapc5, Mboat7, Grina, Cox6b1, Rpl41, Atp1b1, Caly, Bsn, Snrpg, Bola2, Gfap, Aqp4, Tpi1,
Prelid1, Adgrb2, Praf2, RT1-Ba, Uchl1, Rundc3a, Eef1a1l2, Edf1, Nnat, Srsf5, Micu3, Rbfox3, mt-Nd2, Gabarap, Shank3, LOC100910406, Rps10, Rpl6, Rabac1, Gpx4, Pebp1, Uqcc2, Coa3, Vamp2, Tubb4a,
Aldoa, Chchd10, Dusp3, Pea15, Rpl13a, Rpl18, Nrgn, Clu, Arpc4, mt-Cytb, Pink1, Rpl17, Cx3cl1, Wasf1, Pkm, Acot7, Ifi27, Gpnmb, Chi3l1, LOC100360491, Pcsk1n, Cox6a1, Pitpnm1, Ly6e, Bmerb1,
Atp1a1, Rpl28

Down-regulated or lower (273):
Abi2 Acsl4 Actr2 Akap11 Akirin1 Akr1a1 Ano3 Ap1ar Apmap Arcn1 Arf4 Arl15 Arl2bp Armcx2 Asphd2 Atp5f1a Atp5mc3 Atp6ap2 Atp6v0e2 Atp6v1b2 Atp6v1d Atxn10 B3galnt1 Bad Bcas2
Bcl11b Bhlhe22 Brcc3 Btbd1 Btg1 Calb1 Calm1 Calm2 Capn7 Cbx3 Ccdc47 Ccng1 Cct4 Cct6a Cd164 Cdk17 Celf4 Celf5 Cert1 Cetn2 Chmp5 Chmp7 Chst1 Cmas Cnbp
Cnr1 Commd8 Cox4i1 Cox6c Cox7c Crym Cstf2t Ctbp1 Ctnna1 Cyfip1 Ddx5 Dgcr2 Dgkb Dstn Dynlt3 Echdc1 Eef1a1 Eef1b2 Egr1 Eif3e Elmod1 Enc1 Eno2 Etnk1 Fam120a
Fam53c Fbxo11 Fcho2 Fgf13 Fkbp9 Foxg1 Foxj3 Gabra1 Gabra5 Gabrb1 Gabrg2 Gad1 Glod4 Gng10 Golga7 Gpc4 Gpm6a Gpm6b Gprasp1 Gprasp2 H3f3b Hdac2 Herpud1 Hexim1 Hif1a
Hmgcs1 Hmgn1 Hmgn3 Hnrnpa0 Hnrnpk Hprt1 Hspa5 Ids Itfg1 Itpr1 Kcmf1 Klhl12 Kpna3 Kras Lhx2 Cyld Peg3 Luzp2 LOC100912222 Ilrun C17h6orf62-ps1 LOC683751 Lrrc58 Magee1 Map2k1
Marchf6 Mcts1 Mdh1 Arxes1 Mgp Mmd Mob4 Morf4l1 Mphosph6 Mrfap1 Msantd4 Msmo1 mt-Nd3 Mtmr6 Nalcn Nap1l5 Napb Nckap1 Ndfip1 Ndrg4 Nme1 Nptn Nptx1 Nrn1 Nrsn1
Ola1 Orc4 Pcdh20 Pcdh8 Peli1 Pgam1 Pgap4 Pgm2l1 Pgrmc1 Pja2 Plcb1 Plekhb2 Ppia Ppp1cc Ppp2r2b Ppp3ca Ppp3cb Prkcb Prnp Psat1 Psma4 Ptges3 Ptprn2 R3hdm1 Rab28
Rap1gap2 Rapgef2 Rapgef5 Rbbp7 Rbm3 Reck Rev3l Rab5if Nbea C5h1orf216 Rgs7 Rnf115 Rnf146 Rpn1 Rps23 Rps25 Rps3 Rps3a Rps4x Rps6 Rps7 Rtca Rtn1 S1pr1 Sar1a
Saraf Sart3 Scg3 Scoc Sdcbp Selenop Selenot Serbp1 Serinc1 Serinc3 Skic8 Skil Slc18b1 Slc24a3 Slc25a5 Slc30a3 Slc6a1 Slc6a15 Slc7a11 Smap1 Snap25 Snap91 Snca Snx3 Spcs1
Spcs3 Sri Ssx2ip Stmn2 Stx7 Sugt1 Sumo2 Synj1 Sypl1 Tbk1 Tceal9 Tcp1 Tcp11l2 Thumpd1 Tmcc2 Tmem106b Tmx1 Tmx4 Tnk2 Tppp Tpt1 Trim35 Tspan3 Tspan7 Tspyl1
Ttc3 Ttr Tuba1c Uba3 Ubc Upf3b Uqcrc2 Uso1 Usp14 Vapa Vps29 Vps41 Wasl Wdr13 Wfs1 Ywhag Ywhah Ywhaq Zcchc12 Zfand6 Zfp330 Zfr ZH16
